# Estrogen-Sensitive Preoptic Hypothermia Hypometabolism GSE153350 1

Organism: Mus musculus
Source: Enrichr library RNAseq Automatic GEO Signatures Mouse
Set type: genes differentially expressed between conditions of a GEO RNA-seq study

Up-regulated or higher (250):
Eif4ebp1, Gm37515, Slirp, Ecm2, Zxdb, Nopchap1, Fmr1, Fcho2, Mtm1, Pfdn4, GM10715, Ccng2, Cd33, AC132444.6, Rrm1, Pfkfb3, Cep170, Hacd1, Gm38356, Rpl39-ps1, Gm6480, Maoa, Maip1, Gm2316, Katnip,
Sult2a8, Bicd1, Tmlhe, Glrb, RP23-281F13.1, Arhgef5, Polr2k, Ccdc141, Lypla1, Ddx39a, Chek2, Pdcl, Gm13722, Vmn1r58, Ssbp2, Pcmtd2, Oxsm, 1700128F08Rik, AC182748.2, Myef2, Vwf, mt-Atp8, Ubqln2, Crim1, Gm31663,
Gm42669, GM17535, Gm44715, Rps15a, Ppp1cb, Rps27a, Hipk3, Recql, mt-Co2, Rpl22l1, Mid1, Pm20d1, Zbtb33, Paox, Usp53, Klhl9, Cyyr1, Mbnl1, Cyb5r4, Rbis, Zfp65, Casp4, Mmp12, Cpeb4, F830016B08Rik,
Mrps18c, Klhl20, Mef2a, Sh3rf1, Treml6, Plekha3, Exph5, Apoc4, Zfp931, Atp5mk, Matr3, Tmprss11b, Skint8, RP23-417L14.6, Rps23-ps1, Rps27l, Gnat1, Mib1, mt-Nd3, Hnrnpa0, Gm5464, Fgd4, Mex3c, Prl8a1, Spopl,
Gm44984, Xpnpep2, Unc13d, Rpia, Enpp1, Ly6m, Zfp101, Gm28362, Ift25, Zdhhc21, Crp, Hhat, Brca2, Traf1, Scai, mt-Co3, GM21750, Cyp4x1, Ctla2a, Gm6211, mt-Nd2, Igf2bp2, Tmed7, Cxcr2, Arhgef6,
Trim12a, Pcdhb22, Or2h1b, mt-Nd4l, GM21897, Adam12, Gm42718, GM21833, Cul4a, Gm28438, Klhl2, Gm44578, Cox7b, Zfp300, Dnajc1, Gm4034, Capn6, Hsd3b2, Adgrv1, Gm57858, Gm45105, Slc35e2, St13, Zfp979, Slc6a18,
Acad9, Cldn34c1, Ltbp1, Zfp965, Gm43743, Prdm11, Gm14735, E130114P18Rik, Ms4a6c, Cfap251, Gm8956, A630073D07Rik, Gm11960, Styk1, Gm8164, Slc13a1, Gm43540, Or51ab3, Dr1, GM10025, Etfdh, Ap1s3, GM17615, Tmem47, Ptges3,
Gm14434, Grk1, Grk4, Zfp973, Gm6710, Gucd1, Gm18716, A330044P14RIK, Tob1, Gm42857, Mcmdc2, Ces2b, Zfp697, mt-Nd4, Dcph1, Gal3st2c, Papolg, Fdxacb1, Senp7, Mrgprc2-ps, Pi15, Elmod2, Dock10, Veph1, Gm42785,
Gm15737, Gm20768, mt-Nd6, mt-Nd1, Gm45038, Tmem69, Slco6c1, mt-Atp6, Zbtb8os, Kpna4, Swt1, Slc10a2, Zfp488, Kbtbd7, Gm18451, Cpa6, Gm28437, Gm8113, GM21962, GM10040, Spr-ps1, mt-Nd5, Tmed5, Zfp277, Gm12879,
Gm5316, Cdc73, Rpl39, Pot1b, Pkia, Gm13341, Gm43498, Cd34, Gm44845, Cep57, Was, Nat8f6, Rps14, Rslcan18, Gm43960, mt-Cytb, Cfap91, Gm37601, Cd300lg, Gm42927, Gm17131, Rexo5, Cfh, Sp140, E2f7

Down-regulated or lower (250):
Stip1, Cpne6, Ppp2r5d, Ccdc85b, Adissp, Scyl1, Map1b, Eif3g, Usp11, Tonsl, Ppp1r16a, Septin5, Ndufa10, Pcsk1n, Rab11b, Snw1, Lynx1, Pip4k2c, Mdh2, Cbr1, Scaf1, Paf1, Sf3b2, Nptxr, Zfp414,
Pacsin1, Tppp3, Eno1, Prrt1, Chrnb2, Dhrs1, Atp5mc2, Babam1, Nnat, Fzr1, Penk, Ppp1r9b, Abhd14a, Actl6b, Myl12b, Cx3cl1, Hpcal4, Mrpl4, Capzb, Ahsa1, Jund, Fam177a2, Lars2, Cabp1, Tubg1,
Fasn, Jph3, Hpcal1, Atp6v0e2, Ypel3, Flywch1, Clu, Snrpn, Caly, Rhog, Sdr39u1, Tceal3, Nabp2, Pfkl, Rnf208, Hipk2, Eif3d, Nr1d1, Bscl2, Slc25a22, Zfp612, Syngr1, Npdc1, Cyth2, Rrp1,
Dapk3, Prkar1b, Tubb2a, Pebp1, Rbm42, Ap2m1, Rab1b, Ddx39b, Spsb3, Cnp, Rab26, Tagln3, Adgrb1, Jpt1, Pygb, Nell2, Cplx2, Spag7, Rph3a, Aars1, Dlgap3, Pqbp1, Sprn, Tsnax, Snx1,
Pi4ka, Cacnb3, Rab3a, Pip5k1c, Nrsn2, Ap2s1, Napa, Znrd2, Nrgn, Psme1, Stxbp1, Ndufs7, Trir, Palm, Smarca4, Calb2, Wdr74, Ptprn, Ablim2, Ctsz, Hk1, Slc48a1, Tro, Pi4k2a, Sars1,
Arhgef9, Add1, Bpgm, Oaz1, Bap1, Chga, Cfap298, Haghl, Sirpa, Wdr6, Drosha, Pik3r2, Ergic3, Nckipsd, Hcn2, Apoe, Pea15a, Srrd, Ubl7, Cbarp, Ddx24, Necab2, Ubb, Tln2, Gapdh,
Snrpb, Chst1, Fdps, Prpf8, Prdx6, Mtch1, Gtf2f1, Add2, Tafa5, Clta, Clstn1, Uchl1, Wfs1, Cisd1, Acd, Pnck, Chchd10, Phgdh, Habp4, Ntsr2, Ndfip1, Gstp1, Ddn, Stub1, Puf60,
Bex3, Atxn7l3, Mapk3, Snap47, Fam234b, Hexa, Cfl1, Ubr4, Cmip, Bex1, Taldo1, Ly6e, Kcna1, AI837181, Trim28, Kcnma1, Gmpr, Thra, Dtd1, Klc1, Chd4, Trp53i11, Rps4l, Pld3, Ubb-ps,
Camta2, Glg1, Rpusd1, Gm14388, Zcchc17, Tesc, Tuba1b, Sult4a1, Sst, Syp, Atp6v0a1, Idh3g, Mlf2, Mgll, Grb2, Dusp8, Atp9a, Gria1, Ralgds, Aip, Gm8797, Camsap1, Hsp90ab1, Hmox2, Tecr,
Rnps1, Acot7, Gstm1, Wbp2, Stx1a, Gbf1, Adcyap1r1, Csnk2b, Aldoa, Mras, Dusp26, Maged1, Atcay, Fn3k, Gpi1, Txn2, Jph4, Ubac1, Kif1a, Dlgap4, Arl2, Lsm4, Uqcrc1, Gap43, Atp6v1g2

Study: GSE153350
